# CPC006 MCF7 24H-vx-680-10.0

Organism: Homo sapiens
Source: Enrichr library LINCS L1000 Chem Pert
Set type: genes differentially expressed after treatment with a drug or compound
Resource: https://clue.io/

Up-regulated or higher (68):
- CASP6 (caspase 6)
- ADAM17 (ADAM metallopeptidase domain 17)
- MTCL1 (microtubule crosslinking factor 1)
- ZNF821 (zinc finger protein 821)
- SOX11 (SRY-box transcription factor 11)
- ALPG (alkaline phosphatase, germ cell)
- DGCR6L (DiGeorge syndrome critical region gene 6 like)
- DMRT1 (doublesex and mab-3 related transcription factor 1)
- GGCX (gamma-glutamyl carboxylase)
- EI24 (EI24 autophagy associated transmembrane protein)
- AOX1 (aldehyde oxidase 1)
- DST (dystonin)
- GPHN (gephyrin)
- CLEC4A (C-type lectin domain family 4 member A)
- ARHGEF6 (Rac/Cdc42 guanine nucleotide exchange factor 6)
- DDB2 (damage specific DNA binding protein 2)
- PXMP2 (peroxisomal membrane protein 2)
- LINC03124 (long independently transcribed non-coding RNA 3124)
- TRIM13 (tripartite motif containing 13)
- BRD3OS (BRD3 opposite strand)
- CAPN10 (calpain 10)
- RELB (RELB proto-oncogene, NF-kB subunit)
- CEP104 (centrosomal protein 104)
- CCND2 (cyclin D2)
- CCNA2 (cyclin A2)
- ABI2 (abl interactor 2)
- LMO4 (LIM domain only 4)
- YME1L1 (YME1 like 1 ATPase)
- ARID4B (AT-rich interaction domain 4B)
- RABL6 (RAB, member RAS oncogene family like 6)
- CHAC1 (ChaC glutathione specific gamma-glutamylcyclotransferase 1)
- CUL5 (cullin 5)
- APOE (apolipoprotein E)
- DBP (D-box binding PAR bZIP transcription factor)
- RAD50 (RAD50 double strand break repair protein)
- ZNF787 (zinc finger protein 787)
- DLGAP2 (DLG associated protein 2)
- GNL3L (G protein nucleolar 3 like)
- ETV2 (ETS variant transcription factor 2)
- DYRK2 (dual specificity tyrosine phosphorylation regulated kinase 2)
- DSG2 (desmoglein 2)
- INTS9 (integrator complex subunit 9)
- GCLC (glutamate-cysteine ligase catalytic subunit)
- HCCS (holocytochrome c synthase)
- CYLD (CYLD lysine 63 deubiquitinase)
- FAH (fumarylacetoacetate hydrolase)
- PROS1 (protein S)
- ACAA2 (acetyl-CoA acyltransferase 2)
- AKR1A1 (aldo-keto reductase family 1 member A1)
- CYP2E1 (cytochrome P450 family 2 subfamily E member 1)
- COPZ1 (coat protein complex I subunit zeta 1)
- DUSP22 (dual specificity phosphatase 22)
- FRS2 (fibroblast growth factor receptor substrate 2)
- CALU (calumenin)
- TCTA (T cell leukemia translocation altered)
- DCAF11 (DDB1 and CUL4 associated factor 11)
- HERC5 (HECT and RLD domain containing E3 ubiquitin protein ligase 5)
- H2BC4 (H2B clustered histone 4)
- UBQLN2 (ubiquilin 2)
- TAF1A (TATA-box binding protein associated factor, RNA polymerase I subunit A)
- ADH5 (alcohol dehydrogenase 5 (class III), chi polypeptide)
- PNP (purine nucleoside phosphorylase)
- CAV2 (caveolin 2)
- JAG2 (jagged canonical Notch ligand 2)
- NCR1 (natural cytotoxicity triggering receptor 1)
- BLCAP (BLCAP apoptosis inducing factor)
- NPRL3 (NPR3 like, GATOR1 complex subunit)
- CAPN1 (calpain 1)

Down-regulated or lower (79):
AASS, ACTB, ADAM5, ADGRE3, ADRB2, AHNAK, ALOX12, ALOX12B, AMBRA1, AMD1, ANO10, ANXA3, ARAP3, ARF1, ARHGAP26, ARHGAP29, ARL1, ASTN1, ATP5PF, ATP6V1D, BACH1, BCL6, BECN1, BZW1, CCND2,
CD86, CDC16, CDC40, CDC42EP3, CES3, CNOT4, DPP6, DUSP3, EED, EIF4EBP1, ELOC, EPS8L2, EXOSC5, FKBP15, FOLH1, FOS, FTCD, FXR1, FXYD3, GABRG2, GAS7, GFI1B, GGTLC2, GIP, GORASP2,
GPC4, GPX7, GRIA3, GUCY1A2, H2AC4, H2AC6, HAL, ICMT, IKBKE, IL1B, LAGE3, LDAH, MROH9, NENF, NT5DC2, NUP133, PTPRC, RRP8, SACK1E, SATB1, STAT5B, STMN1, TEDC2, TGFBR2, TRAM2,
USP7, WASF3, WIPF2, WNT6
